# CDC37L1

Organism: Homo sapiens
Source: CM4AI KOLF21J CRISPRi Gene Perturbation Atlas, Harmonizome

Up-regulated genes (281):
ACE2, ACKR5, ACYP2, ADAM33, ADCY4, ADGRG1, ADH1A, ADM5, AHSG, ALDH1A1, ANKRD29, ANKRD55, APOBEC3A, ARMCX5-GPRASP2, ASB5, ASIC3, ASIC4, ASNSD1, ATOH7, B4GALNT2, BSN, BTK, C10orf53, C10orf88, C18orf63,
C19orf67, C1QTNF2, C2orf72, CA9, CALHM2, CALHM5, CAPS, CASQ1, CASQ2, CCDC194, CCDC87, CCER2, CCNC, CCNL2, CEP128, CERS5, CFP, CHEK1, CHI3L2, CISH, CLDN5, CLEC4A, CNGB3, CNTN6, CNTNAP4,
COLEC10, CPED1, CTSF, CTSO, CXCR2, CYP26A1, DENND6B, DES, DNAAF1, DNAAF2, DNAI7, DRC1, DSPP, DUSP14, EGR2, EHMT1, EIF3CL, ELFN2, EMD, EML4, EPHB3, EPS15L1, ERICH6B, ERN2, ERVW-1,
FGF4, FILIP1L, FNDC11, FOXP3, FRG2C, GABRD, GALC, GALR3, GBA1, GDNF, GFOD2, GIT1, GJA1, GMCL1, GNA15, GNG5B, GNG8, GNPTG, GOLGA6A, GPR150, GPR21, GPR68, GPRC5D, GPRC6A, GPT2,
H4C14, HBA1, HCST, HHEX, HIGD1C, HLF, HSPB2, HSPB6, HSPB9, HYPK, IER5L, IFNL4, IGIP, IL17D, IRAG2, IRF5, ITGB1BP2, ITPRID1, KCNE4, KCNJ2, KCNK4, KCNS2, KIAA1755, KLLN, KRT15,
LAMP5, LCN12, LCT, LDOC1, LEF1, LGALS2, LOC107986837, LOC122526780, LRRC52, LRRK2, LVRN, LY6L, MAP3K12, MAPK8IP2, MAS1, MED15, MESP1, MGAT5B, MKX, MMD2, MMP3, MNT, MROH6, MS4A2, MTHFD1,
MUC16, MYBPC3, MYH7, MYH8, MYO16, NCK2, NDST4, NIM1K, NISCH, NOBOX, NOTCH2NLC, NOVA1, NOXO1, NPFFR2, NPIPA9, NPY, NR1H2, NR1I2, NR1I3, NTRK1, NUDT18, NUTM2G, NXPE1, OAT, OLFML1,
OPRL1, OR2AG1, OR52E5, OR8D4, OVGP1, P2RY13, PAGR1, PCDHGA11, PCDHGA7, PCDHGB5, PF4, PGM5, PITX2, PLA2G10, PNMA8B, POU5F2, PPBP, PRAP1, PRDM13, PRICKLE4, PRR18, PRRX1, PSCA, PTGFR, PVALB,
RAB36, RABL2B, RASL11B, RBM20, RBM44, RBP4, RGCC, RGPD4, RGS4, RHOA, RIC3, RNF144B, RNF146, RNF227, RNF39, ROPN1B, RS1, RTBDN, RUNDC3A, RUNX3, S100B, SAMD11, SAP25, SCARA5, SCRG1,
SENP7, SEPTIN12, SERPINB7, SIM2, SLC22A10, SLC22A7, SLC28A1, SLC34A2, SLC36A1, SLC51B, SLC6A3, SLC7A4, SMPD1, SPDYE6, SPHK1, SPMIP9, SRGN, STAR, STARD6, STPG3, SULT2A1, TBC1D3L, TECTA, TEX29, THPO,
TLX2, TMA7B, TMC2, TMEM131L, TMEM132D, TMEM151B, TMEM52B, TMEM86B, TMIGD3, TMPRSS4, TNFSF15, TNR, TPTE, TRIM21, TTLL11, TUBB3, TUSC3, TWIST2, TXLNB, UPK3BL2, USP26, VCX3A, VSTM2A, WFDC13, XKR3,
YBX1, ZC3H11D, ZEB2, ZNF142, ZNF511, ZNF845
